CPC017 A549 6H-digoxin-10.0
Homo sapiens, Enrichr library LINCS L1000 Chem Pert

Set type: genes differentially expressed after treatment with a drug or compound
Resource: https://clue.io/

Up-regulated or higher (163):
ABCD3, ACO2, ADAMTS7, ADCYAP1, AKIRIN2-AS1, AKR1A1, AKR1B1, AMDHD2, ANKRD10, ANP32A, AP2S1, APOO, ARHGAP33, ARHGAP35, ARID1A, ARID5B, ASIC2, ATOSB, ATP11A, ATP1A1, ATP2B1, ATP5F1D, ATP5MJ, ATXN2L, BABAM2,
BAG4, BAP1, BATF, BCL6, BCLAF1, BRAP, BRWD1, C11orf71, C1QA, C1QB, C6orf47, CA4, CACNA1I, CACNG4, CACNG5, CALCOCO1, CAPN10, CARMIL1, CCDC59, CCKBR, CCL25, CD44, CDC27, CELP, CEP72,
CEP76, CEP85, CHD8, CHMP1B, CLCN7, CLCNKB, CLDN7, CLIP1, CNDP2, CNPY2, CSNK2A1, CTDSP2, CTDSPL, CYP51A1, CYTH1, DDX28, DENND5B, DLEC1, DPM2, DSG2, DSN1, DSTN, DTNA, EDEM3, ELAC2,
EN1, EP400, EPHA3, EPS8L1, FBXW10B, FGF6, FMO2, FOXG1, GABRB3, GFAP, GLP2R, GNG5, GPR107, GREM2, HAX1, HBB, HDAC6, HIGD2A, HNF4A, HNF4G, HNRNPA3, HNRNPAB, HOMER2, HTR5A, HYMAI,
IER3IP1, IFNA2, IFT81, IL22RA1, ITGA2B, ITM2B, JPT2, JUN, KCNH4, LAP3, LILRB3, MIA2, MIR9-1HG, MYOZ2, NABP1, NAXD, NOS3, NOTCH1, NPRL3, NQO2, NRP1, NRSN2, NRTN, NUSAP1, PAGR1,
PAIP1, PEX1, PHKB, PKP3, PLPBP, POLR1C, PPIL2, PPP1CA, PRCP, PRKAG2, PSMA2, PSPH, PTMA, PTPN22, PWP1, RAD50, RASGRF1, REG1CP, RGL2, RNGTT, SH3BP5, SHTN1, SIRT3, SLC5A6, SMYD3,
ST6GAL1, STUM, SUB1, TAF1A, TBC1D1, TBC1D9B, TRIM13, UBQLN2, UTP14A, XBP1, ZC3H7B, ZNF16, ZNF174

Down-regulated or lower (89):
AAK1 ACAA1 ACO2 ACOT7 ADAM23 ADAMTS2 AGPAT2 AHNAK AKR1C1 ALDOB ANAPC5 ARFGEF1 ARPC2 ASB4 B3GALT1 B4GALT7 BHLHE40 BIN3 BNC2 CASKIN2 CASP3 CCHCR1 CCL5 CDC42 CDC45
CDC6 CDHR1 CENPC COG7 CPNE6 CPOX CRYZ CSF2RA CSNK1A1 CYLD DLG4 DMAC2L DNAI2 DNASE1L1 DNPH1 DNTTIP2 DOC2B DOCK6 DPY19L2P2 DYNLL1 EIF4B EML3 FAM120A FEV FLAD1
FOXO4 FXYD7 GFPT1 GJB3 HFE HLA-DRA HLF HLTF HS6ST1 HSPH1 HTR3A IDH2 IFT74 IGHM JMJD7 KNOP1 LPGAT1 MELK MFNG MYDGF NPEPL1 NRAS NRG1 NT5DC2 OGT
PAK6 PCM1 PGRMC1 PIK3R4 PRAF2 PTK2B SEC61A2 SNTB2 STX1A TMEM258 TP53BP1 TRIB3 USP22 WASHC4
